# BRD-K93658967_-666_MCF7_24.0_h_10.0_um

Organism: Homo sapiens
Source: Harmonizome dataset LINCS L1000 CMAP Signatures of Differentially Expressed Genes for Small Molecules
Set type: small molecule perturbation
Association: gene-small molecule associations by differential expression of gene following small molecule perturbation
Measurement: gene expression by L1000 assay

Increased expression (26):
- 1060P11.3
- CDK19 (cyclin dependent kinase 19)
- CXCL13 (C-X-C motif chemokine ligand 13)
- DDR1 (discoidin domain receptor tyrosine kinase 1)
- DUSP4 (dual specificity phosphatase 4)
- GALNT7 (polypeptide N-acetylgalactosaminyltransferase 7)
- IGFBP6 (insulin like growth factor binding protein 6)
- IL7R (interleukin 7 receptor)
- IRS2 (insulin receptor substrate 2)
- KRT19 (keratin 19)
- LTF (lactotransferrin)
- MAP7 (microtubule associated protein 7)
- MBP (myelin basic protein)
- NLGN4X (neuroligin 4 X-linked)
- OLFM1 (olfactomedin 1)
- PDZK1 (PDZ domain containing 1)
- PLA2G2A (phospholipase A2 group IIA)
- PTGES (prostaglandin E synthase)
- PYCARD (PYD and CARD domain containing)
- RASGRP1 (RAS guanyl releasing protein 1)
- SCGB1D2 (secretoglobin family 1D member 2)
- SCGB2A1 (secretoglobin family 2A member 1)
- SCGB2A2 (secretoglobin family 2A member 2)
- SEMA6A (semaphorin 6A)
- TAGLN (transgelin)
- TARP (TCR gamma alternate reading frame protein)

Decreased expression (29):
ARMCX6, TUSC3, MAFB, CAST, CEP57, LGALS3, FN1, TMT1A, ATF5, MT1F, RGS5, LMO2, S100A8, A2M, IFI6, IGFBP5, ADGRF5, SLC6A14, PDE8B, S100A9, KYNU, PCDH9, PLBD1, HS2ST1, CXADR,
GDF15, TEX10, DLC1, MT1X
